# CC-06-WH01_1uM

Organism: Homo sapiens
Source: Harmonizome dataset NIBR DRUG-seq U2OS MoA Box Gene Expression Profiles
Set type: drug perturbation
Association: gene-drug perturbation associations by differential expression of gene following drug perturbation
Measurement: gene expression by RNA-seq

Dose=1uM (Novartis)

Increased expression (3):
PPDPF RPS29 BUD31

Decreased expression (2):
ZMPSTE24, ENY2
